Gene list: CPC008 A375 6H-ncgc00182609-01-10.0
Species: Homo sapiens
Database: Enrichr library LINCS L1000 Chem Pert
Set type: genes differentially expressed after treatment with a drug or compound
Resource: https://clue.io/

Up-regulated or higher (66):
- CCNA2 (cyclin A2)
- ZNF148 (zinc finger protein 148)
- PGRMC1 (progesterone receptor membrane component 1)
- CA12 (carbonic anhydrase 12)
- ARRB2 (arrestin beta 2)
- HESX1 (HESX homeobox 1)
- NEU2 (neuraminidase 2)
- RABL6 (RAB, member RAS oncogene family like 6)
- BEND5 (BEN domain containing 5)
- MELK (maternal embryonic leucine zipper kinase)
- DPF2 (double PHD fingers 2)
- IFT81 (intraflagellar transport 81)
- ANKRA2 (ankyrin repeat family A member 2)
- DLEC1 (DLEC1 cilia and flagella associated protein)
- HUS1 (HUS1 checkpoint clamp component)
- DOCK6 (dedicator of cytokinesis 6)
- PPAN (peter pan homolog)
- HSPA13 (heat shock protein family A (Hsp70) member 13)
- CD40 (CD40 molecule)
- AGRN (agrin)
- IFNA2 (interferon alpha 2)
- C6orf62 (chromosome 6 open reading frame 62)
- KCNK7 (potassium two pore domain channel subfamily K member 7)
- ATOSB (atos homolog B)
- FN1 (fibronectin 1)
- DYNC1LI2 (dynein cytoplasmic 1 light intermediate chain 2)
- CAPN9 (calpain 9)
- SYNRG (synergin gamma)
- COPS7B (COP9 signalosome subunit 7B)
- DICER1 (dicer 1, ribonuclease III)
- CCHCR1 (coiled-coil alpha-helical rod protein 1)
- MIA2 (MIA SH3 domain ER export factor 2)
- APOE (apolipoprotein E)
- BMP3 (bone morphogenetic protein 3)
- EDEM3 (ER degradation enhancing alpha-mannosidase like protein 3)
- CCNC (cyclin C)
- CTRB2 (chymotrypsinogen B2)
- AAGAB (alpha and gamma adaptin binding protein)
- CEP68 (centrosomal protein 68)
- HSPH1 (heat shock protein family H (Hsp110) member 1)
- SHTN1 (shootin 1)
- CHML (CHM like Rab escort protein)
- ITGA2 (integrin subunit alpha 2)
- PTPRJ (protein tyrosine phosphatase receptor type J)
- WSB1 (WD repeat and SOCS box containing 1)
- ARHGAP28 (Rho GTPase activating protein 28)
- ASB4 (ankyrin repeat and SOCS box containing 4)
- NABP1 (nucleic acid binding protein 1)
- TBC1D1 (TBC1 domain family member 1)
- COPS8 (COP9 signalosome subunit 8)
- NPR2 (natriuretic peptide receptor 2)
- HLF (HLF transcription factor, PAR bZIP family member)
- CLU (clusterin)
- CREBBP (CREB binding lysine acetyltransferase)
- HAVCR1 (hepatitis A virus cellular receptor 1)
- ERG28 (ergosterol biosynthesis 28 homolog)
- ITGA2B (integrin subunit alpha 2b)
- APOA1 (apolipoprotein A1)
- NRF1 (nuclear respiratory factor 1)
- NR0B2 (nuclear receptor subfamily 0 group B member 2)
- TP53BP1 (tumor protein p53 binding protein 1)
- IL16 (interleukin 16)
- INPP5B (inositol polyphosphate-5-phosphatase B)
- CACNA1I (calcium voltage-gated channel subunit alpha1 I)
- DIPK2B (divergent protein kinase domain 2B)
- ENSA (endosulfine alpha)

Down-regulated or lower (35):
C2, CSGALNACT2, DHRS9, ADM, FGFR2, TCERG1, IL1B, BICD2, CROCC, RHOV, NR1I2, NPRL2, CCDC28A, NUP93, VAT1, ALPK3, CDH6, RUVBL1, COBL, DBH, PRR15L, GATA3, TXNL4B, APPBP2, CREBZF,
TSPAN3, TRIB1, H2BC8, CNOT7, CAPZB, ARHGAP25, ATP6V1D, HPRT1, UBE2A, FOXF1
